Gene list: BCAR1 OE human GSE43907 sample 2244
Species: Homo sapiens
Database: Enrichr library Gene Perturbations from GEO
Study: GSE43907
Set type: genes differentially expressed after knockdown, knockout, mutation or overexpression of the named gene
Resource: http://www.ncbi.nlm.nih.gov/geo/

Up-regulated or higher (246):
FLJ43681, TXNDC17, HAT1, RPL8, RPS17, OSTC, CFL1, KLF5, PI3, BTG3, LRRFIP1, NOP10, FGFBP1, CXCL8, IFNGR2, ACTR2, RPS25, LDHA, SPRR2F, PDE4C, S100A7, RBIS, TOMM5, MORF4L1, EI24,
PERP, IER3IP1, CSNK1G2, MMP9, MAT2A, IFITM2, LRRC74BNL, RPS6, RPL14, ZFP36L1, CA2, XTBD1, ATP6V1G1, RPL11, CRNDE, LGALS1, S100P, RPL7, C1QBP, LOC100128288, ZNF486, ABHD17C, TNFRSF12A, GPR87, FSCN1,
HSD17B7, ITPK1-AS1, FARSB, GTPBP4, ALPP, CKS2, CD24, FTH1P3, YWHAH, F2R, BLZF1, ANXA3, RPS2, G3BP1, TCP1, RSL24D1, COX7C, LDHB, SEC11C, OAZ1, PLAU, TYMP, HEBP2, ZNF549, TUBA1B,
JTB, TMEM238, SLC20A1, LOC728026, EEF1A1, S100A9, PDCD7, RAB5IF, RPL10A, PTMA, TMSB4X, KRT81, CIB1, RPL13P5, SERPINA3, RPL35, MPLKIP, PTGES3, RPS27, ARPP19, ACTB, SPRR1B, RPL7A, CITED4, NDUFAB1,
C19orf33, GJB2, ARPC3, EIF3G, ZNF876P, IMP3, LYSMD2, LGALS3, SEC61B, ADSS2, RPL21P28, ANXA2P1, RPL21, ADI1, SLC16A3, B2M, TPT1, LCN2, CNIH4, SAA1, MUC1, RPL13AP5, CCT7, HSPA1B, LOC644936,
RPL13, RPS27A, SMIM26, RPS11, SLPI, EIF3A, S100A11, ALDH1A3, SLBP, ARPC5, SAT1, RPS20, ANXA2P2, FABP5, SRM, HSPA1A, BMS1P1, UQCRHL, LSM5, IER3, SUMO2, CEBPB, MRPL3, PSMA4, RPS13,
HLA-B, IQGAP1, RPS9, CAMK2N1, RPL13AP20, SCD, DCAF13, PITX1, SPRR1A, C18orf32, RPS8, RPS19, EIF4A1, CISD1, ALG5, RPL41, SNHG8, SNHG5, RPL27, UQCRH, RPLP1, HSPE1, TACSTD2, IL18, DUSP23,
DDOST, RPS18, CNBP, HSPA8, IFITM3, MT1G, S100A16, MAL2, RNA18S5, RPL31, HIGD1A, KRT6B, RPLP2, SYNCRIP, PRDX5, FH, LSM7, SPRR2D, S100A8, RPS26P11, ANXA2, FAM162A, RPL36AL, IFI27, DKC1,
RPL23AP64, PLIN3, TNIP1, PEBP1, CRABP2, RPL36, NDUFB2, MED24, RPS27L, CCT2, RPL26, GJC1, AMY1C, RPS12, RHOD, TMSB10, EMP3, DDX21, LAD1, ODC1, RANBP1, PPP1R14B, NACA4P, DEK, H3-3A,
NUDCD2, EFHD2, MYC, HNRNPC, H3P6, TOMM7, TUBA4A, TFRC, RBM34, KRT16P2, RPL27A, EMP1, RPL24, COX5A, NDRG1, RPL39, DUSP6, ANXA1, PABPC1, DUSP19, CD70

Down-regulated or lower (354):
EPHX1 RBMX RPS28 AKR1C4 IRF2BPL TKT NDUFA2 OSBPL5 BTG1 MYH10 PCNP HADHB APEX1 EIF1 LAMC1 PTTG3P KRT14 ZNF395 TUFM ATP6AP2 COMMD3 SLC25A6 TOP2A NEDD8 UROD
GNS CD81 CYB5R1 ACTG1 COX4I1 PRDX6 ATP5MC2 COXFA4 EIF4B NOP53 EIF3F SARAF MRPL13 COX7A2 SRRM2 IRX2 SGPP2 KRT10 NCSTN GRINA HIGD2A FLOT2 CLNS1A CDKN1A MT2A
MTCH1 CYB5R3 RPS29 S100A10 SCPEP1 TRMT5 GPSM2 SDHB EIF3E ATP5PF ECH1 PPIAL4A ELOB SERPINB5 KRT5 PABPC4 WBP2 SSR4 CLEC2D CDH3 AHCY TMBIM6 UBB BTF3 APRT
SLC25A3 MGST2 RPL37A RPS3 RPS3A S100A2 DANCR MYH9 ALKBH5 RPL13AP6 MT1X VIM YWHAQ BCAP31 PSMB7 H4C3 KRTCAP2 ATP5PD AVPI1 CSNK2B MAFB ARL6IP1 SLC35E2B RRM1 PPA1
PPP1CC NUCKS1 AP3B1 ALDH3A1 DYNLL1 TMEM59 DDB1 IL20RB ETNK2 NDUFB3 UQCRQ TOMM20 PHB2 DNER SQSTM1 COX6B1 ARF5 ROMO1 RAB5B PET100 SLC25A5 CDC20 CCNI TAX1BP3 RPL5
RPSAP9 GAPDH LPIN1 ESYT1 ATP5PO EPAS1 CYBRD1 TRMT112 RPS24 HEXB PSMB6 LAMTOR2 SUN2 AHNAK2 MKRN1 NDUFB11 TXNIP COX8A POLR2A ATP5F1B NTPCR TNFRSF21 LTA4H LAMA5 RPL17
FKBP5 EIF3K TMEM14C ATRAID MAOA LOC729603 NDUFS5 SCARB2 IRX3 TMA7 EIF3H UQCRC1 SPCS1 GHITM EIF3I RGS2 FAF2 LAIR1 DAZAP2 KHDRBS1 CCT8 GALNT11 CAV1 PNPO ATOX1
COL4A5 DUSP1 WASF2 CD44 TMEM43 CYB561A3 HMGN2 LAMP1 FGFR3 FANCE TP53I3 LITAF ARL6IP5 EIF3D PYGB TMEM258 PPP6C RPL15 PRODH PGM1 CAVIN1 TBCA TMCO1 NDUFB5 TECR
GOT2 CRIP2 CALM3 KRT17 SLIRP GPX4 DCAF7 NUCB1 ANXA5 SSBP1 ALDH7A1 TNS3 TENT5B ATP5ME ANP32B TGFBR3 HSPB1 ALDOA MYL12B ATP2B4 TGFBI EEF2 NDUFA12 CTDSPL ERGIC3
ARPC1A S100A6 PSMB5 RPS14 YBX3 NDUFA1 NDUFB8 MGST1 CIRBP SDCBP BEX3 RPL18 TRAM1 FAU PTMS AKR1C3 UBAP2L RXRA TUBB GLUD1 LIPA DECR1 BASP1 RPL13AP3 PTDSS1
FTL SNRPD2 NRDC KRT6C ALCAM HDAC1 MRFAP1 IGF2R EEF1G ETS2 HSP90AB1 PCBP2 EIF3L CYP1B1 PSMB4 DYNC1H1 COL17A1 PRDX1 RPL18A MRPL33 ASS1 KRT6A H2AZ1 CDC25B RPS21
TSC22D3 CLCA2 BCL6 MRPS21 PSMB2 SHC1 EZR HSPA9 EFEMP1 PSAP CLTB QARS ZMIZ1 MYL12A MT1A MDH2 FASN TMED10P1 SCNN1G ESYT2 ATP5PB NFE2L2 TMEM131 BSG PDCD4
S100A4 PIK3R2 DSP PPP2R1A SHMT2 NME1-NME2 TIMP1 RPL35A GSTK1 GSTP1 FBXL16 RPL4 YBX1 CKS1B CHCHD2 PRCP NFKBIA NONO SEPTIN9 MYL6 ATP1A1 WDR6 EIF4G2 SESN1 DDIT4
ATP5F1A PARK7 RPL23 NPC2 RHOA CERS6 CCDC6 RAB7B SPINT2 RPL6 FLRT3 TUBA1C SLC7A5 MFGE8 PTTG1 IMPDH2 PIR JUP YWHAZ ALDH9A1 STOM GLTP COX6A1 CLASP1 NDUFA3
SRSF6 UBA1 H2BC12 IMPA2
